Set: CPC006 SKMEL28 6H-manumycin a-9.08
Species: Homo sapiens
Database: Enrichr library LINCS L1000 Chem Pert
Set type: genes differentially expressed after treatment with a drug or compound
Resource: https://clue.io/

Up-regulated or higher (88):
AMPD1, ANK2, APOA1, APOBEC3G, ARHGAP19, ARHGAP33, ARID4B, ARSD, AVEN, BLTP1, BTF3P11, CALU, CBLL1, CDK8, CHD4, CMAS, CREB1, DICER1, DIPK2B, DTNA, DTX2, ERG28, GTF2E2, H2BC8, HAVCR1,
HOMER2, HSPA1L, HSPG2, HTR3A, HUNK, HUS1, IDH3A, IFNGR1, IGHM, IGLV6-57, IQSEC3, ITGB5, ITGB6, KCNJ16, KIAA0894, LBR, MAP2K3, MELK, NFIB, NOX4, NPAS2, NPEPL1, NPM1, NPTN, NPTX1,
NR3C1, NTRK2, OGT, OR1D2, OTUB1, PBX1, PDE4DIP, PLEKHH3, PLXDC1, PMEPA1, PPID, PPP1R14B, PRR14, PRX, PTMA, PTPRF, PYCR1, REEP4, RETREG2, RFX1, RPA1, RPAP1, RREB1, SLC30A10, SLC38A7,
SOX11, SSTR3, SYTL2, TAF6, TBC1D1, TBC1D13, TDRD3, TGOLN2, TJAP1, TM9SF1, TNFAIP8, UTP14A, ZFAND5

Down-regulated or lower (56):
- DHRS7 (dehydrogenase/reductase 7)
- BLVRA (biliverdin reductase A)
- EFNB1 (ephrin B1)
- AKAP1 (A-kinase anchoring protein 1)
- CAPRIN2 (caprin family member 2)
- PLPP1 (phospholipid phosphatase 1)
- ATXN7L1 (ataxin 7 like 1)
- ADGRG3 (adhesion G protein-coupled receptor G3)
- GALE (UDP-galactose-4-epimerase)
- HAT1 (histone acetyltransferase 1)
- BCAT1 (branched chain amino acid transaminase 1)
- DENND3 (DENN domain containing 3)
- PGRMC1 (progesterone receptor membrane component 1)
- CYB5B (cytochrome b5 type B)
- APOC4 (apolipoprotein C4)
- ASGR2 (asialoglycoprotein receptor 2)
- GRIN1 (glutamate ionotropic receptor NMDA type subunit 1)
- TMEM258 (transmembrane protein 258)
- HHEX (hematopoietically expressed homeobox)
- RAB27A (RAB27A, member RAS oncogene family)
- ADO (2-aminoethanethiol dioxygenase)
- KLHL23 (kelch like family member 23)
- CD6 (CD6 molecule)
- ALDOA (aldolase, fructose-bisphosphate A)
- PPP2R3C (protein phosphatase 2 regulatory subunit B''gamma)
- CHPT1 (choline phosphotransferase 1)
- CASP6 (caspase 6)
- CR2 (complement C3d receptor 2)
- HAGH (hydroxyacylglutathione hydrolase)
- C2 (complement C2)
- IFNA2 (interferon alpha 2)
- BNIP3 (BCL2 interacting protein 3)
- DYNLL1 (dynein light chain LC8-type 1)
- CYP2A7 (cytochrome P450 family 2 subfamily A member 7)
- CA5BP1 (carbonic anhydrase 5B pseudogene 1)
- ARFRP1 (ARF related protein 1)
- BBIP1 (BBSome interacting protein 1)
- SUV39H1 (SUV39H1 histone lysine methyltransferase)
- INPP1 (inositol polyphosphate-1-phosphatase)
- CD68 (CD68 molecule)
- BIRC2 (baculoviral IAP repeat containing 2)
- B4GALT4 (beta-1,4-galactosyltransferase 4)
- MRPS2 (mitochondrial ribosomal protein S2)
- ABCF3 (ATP binding cassette subfamily F member 3)
- CDKN2A (cyclin dependent kinase inhibitor 2A)
- CAMSAP1 (calmodulin regulated spectrin associated protein 1)
- ARHGAP25 (Rho GTPase activating protein 25)
- ADAM23 (ADAM metallopeptidase domain 23)
- PPAT (phosphoribosyl pyrophosphate amidotransferase)
- PDLIM1 (PDZ and LIM domain 1)
- TCEA2 (transcription elongation factor A2)
- CDC5L (cell division cycle 5 like)
- SQSTM1 (sequestosome 1)
- DYRK1B (dual specificity tyrosine phosphorylation regulated kinase 1B)
- RACK1 (receptor for activated C kinase 1)
- DHRS2 (dehydrogenase/reductase 2)
